# BRD-K28296557_Akt inhibitor IV_HA1E_6.0_h_10.0_um

Organism: Homo sapiens
Source: Harmonizome dataset LINCS L1000 CMAP Signatures of Differentially Expressed Genes for Small Molecules
Set type: small molecule perturbation
Association: gene-small molecule associations by differential expression of gene following small molecule perturbation
Measurement: gene expression by L1000 assay

Increased expression (64):
1060P11.3, ADM, ALOX15B, ATF3, BCAT1, BGN, BHLHE41, CADM1, CD74, CDH6, CDKN2C, COXFA4L2, CXCR4, DDIT4, DEPP1, DNAJB1, DUSP1, EGR1, EIF5A, FLT1, FOS, FOSB, FXYD6, G0S2, GNAS,
GPM6B, H1-2, H2AC8, H2BC5, H2BC8, H2BC9, HAPLN1, HK2, HLA-DPA1, HLA-DQA1, HMOX1, HSPA1A, HSPA6, HSPH1, IER5, JUN, KLK10, KLK8, LAPTM5, LOC100505650, LYZ, MSLN, MUC16, PLVAP, PPP1R13B,
PTPRO, RGS2, RGS5, SCG2, SERPINA1, SOCS2, SOX17, SOX4, SPARCL1, TNFAIP6, TWIST1, TYROBP, VEGFA, ZFP36

Decreased expression (69):
- PDXK (pyridoxal kinase)
- CCNG2 (cyclin G2)
- PFN2 (profilin 2)
- SCP2 (sterol carrier protein 2)
- IL6ST (interleukin 6 cytokine family signal transducer)
- ZBTB18 (zinc finger and BTB domain containing 18)
- G3BP2 (G3BP stress granule assembly factor 2)
- F13A1 (coagulation factor XIII A chain)
- PRSS23 (serine protease 23)
- BASP1 (brain abundant membrane attached signal protein 1)
- DDX3Y (DEAD-box helicase 3 Y-linked)
- TMEM14A (transmembrane protein 14A)
- MYLK (myosin light chain kinase)
- IDI1 (isopentenyl-diphosphate delta isomerase 1)
- CYFIP2 (cytoplasmic FMR1 interacting protein 2)
- RBBP4 (RB binding protein 4, chromatin remodeling factor)
- HAT1 (histone acetyltransferase 1)
- ARPP19 (cAMP regulated phosphoprotein 19)
- GALNT1 (polypeptide N-acetylgalactosaminyltransferase 1)
- LRBA (LPS responsive beige-like anchor protein)
- FBN1 (fibrillin 1)
- CST3 (cystatin C)
- DKK1 (dickkopf Wnt signaling pathway inhibitor 1)
- CRK (CRK proto-oncogene, adaptor protein)
- UBE3C (ubiquitin protein ligase E3C)
- ALDH1A1 (aldehyde dehydrogenase 1 family member A1)
- S100A7 (S100 calcium binding protein A7)
- DPYSL2 (dihydropyrimidinase like 2)
- PALLD (palladin, cytoskeletal associated protein)
- NEDD4L (NEDD4 like E3 ubiquitin protein ligase)
- TFPI (tissue factor pathway inhibitor)
- TATDN2 (TatD DNase domain containing 2)
- FBLN1 (fibulin 1)
- ANXA7 (annexin A7)
- SLC1A1 (solute carrier family 1 member 1)
- ZNF106 (zinc finger protein 106)
- ASB13 (ankyrin repeat and SOCS box containing 13)
- EPS15 (epidermal growth factor receptor pathway substrate 15)
- ABAT (4-aminobutyrate aminotransferase)
- STAT3 (signal transducer and activator of transcription 3)
- DAG1 (dystroglycan 1)
- TOP2B (DNA topoisomerase II beta)
- IGHM (immunoglobulin heavy constant mu)
- GRB10 (growth factor receptor bound protein 10)
- VPS4B (vacuolar protein sorting 4 homolog B)
- FAM168B (family with sequence similarity 168 member B)
- PRDX1 (peroxiredoxin 1)
- TUBB2A (tubulin beta 2A class IIa)
- TBC1D9 (TBC1 domain family member 9)
- EFEMP1 (EGF-like fibulin extracellular matrix protein 1)
- MIR22HG (MIR22 host gene)
- TANK (TRAF family member associated NFKB activator)
- SMAD7 (SMAD family member 7)
- SIAH2 (siah E3 ubiquitin protein ligase 2)
- TRAK1 (trafficking kinesin protein 1)
- VPREB3 (V-set pre-B cell surrogate light chain 3)
- CYTH1 (cytohesin 1)
- ITPR1 (inositol 1,4,5-trisphosphate receptor type 1)
- MYH10 (myosin heavy chain 10)
- ECI2 (enoyl-CoA delta isomerase 2)
- SLC19A2 (solute carrier family 19 member 2)
- ATP1B1 (ATPase Na+/K+ transporting subunit beta 1)
- MRTFB (myocardin related transcription factor B)
- MTCL1 (microtubule crosslinking factor 1)
- BIN1 (bridging integrator 1)
- CEMIP2 (cell migration inducing hyaluronidase 2)
- RFX5 (regulatory factor X5)
- PLA2G15 (phospholipase A2 group XV)
- SELENOP (selenoprotein P)
